Nafamostat (mesylate)_LOX-IMVI
Homo sapiens, Harmonizome dataset Tahoe Therapeutics Tahoe 100M Perturbation Atlas

Nafamostat (mesylate) perturbation in LOX-IMVI cell line (Tahoe Therapeutics)

Set type: drug perturbation
Association: gene-drug perturbation associations by differential expression of gene following drug perturbation
Measurement: gene expression by RNA-seq

Increased expression (100):
- AKAP12 (A-kinase anchoring protein 12)
- RPL4 (ribosomal protein L4)
- EIF1 (eukaryotic translation initiation factor 1)
- EFNA5 (ephrin A5)
- RPS2 (ribosomal protein S2)
- ETS1 (ETS proto-oncogene 1, transcription factor)
- ABL2 (ABL proto-oncogene 2, non-receptor tyrosine kinase)
- HDAC9 (histone deacetylase 9)
- ERRFI1 (ERBB receptor feedback inhibitor 1)
- RBM39 (RNA binding motif protein 39)
- DTNA (dystrobrevin alpha)
- KMT2C (lysine methyltransferase 2C)
- RPS18 (ribosomal protein S18)
- ZSWIM6 (zinc finger SWIM-type containing 6)
- VCL (vinculin)
- NPM1 (nucleophosmin 1)
- TAF1D (TATA-box binding protein associated factor, RNA polymerase I subunit D)
- OSMR (oncostatin M receptor)
- SAMD4A (sterile alpha motif domain containing 4A)
- SATB2 (SATB homeobox 2)
- NEDD4L (NEDD4 like E3 ubiquitin protein ligase)
- KLF7 (KLF transcription factor 7)
- USP34 (ubiquitin specific peptidase 34)
- ANKRD12 (ankyrin repeat domain 12)
- HSP90AB1 (heat shock protein 90 alpha family class B member 1)
- TANC2 (tetratricopeptide repeat, ankyrin repeat and coiled-coil containing 2)
- ARHGAP32 (Rho GTPase activating protein 32)
- EIF3A (eukaryotic translation initiation factor 3 subunit A)
- RB1CC1 (RB1 inducible coiled-coil 1)
- TRIO (trio Rho guanine nucleotide exchange factor)
- PUM1 (pumilio RNA binding family member 1)
- TEAD1 (TEA domain transcription factor 1)
- TAS2R14 (taste 2 receptor member 14)
- GIGYF2 (GRB10 interacting GYF protein 2)
- SRRM2 (serine/arginine repetitive matrix 2)
- OGA (O-GlcNAcase)
- ITSN2 (intersectin 2)
- PFKFB3 (6-phosphofructo-2-kinase/fructose-2,6-biphosphatase 3)
- SMURF2 (SMAD specific E3 ubiquitin protein ligase 2)
- RPL12 (ribosomal protein L12)
- SMARCC1 (SWI/SNF related BAF chromatin remodeling complex subunit C1)
- PTPRD (protein tyrosine phosphatase receptor type D)
- KDM2A (lysine demethylase 2A)
- INTS6 (integrator complex subunit 6)
- EIF4B (eukaryotic translation initiation factor 4B)
- RPL5 (ribosomal protein L5)
- NF1 (neurofibromin 1)
- RPL26 (ribosomal protein L26)
- SLC6A6 (solute carrier family 6 member 6)
- GLS2 (glutaminase 2)
- KTN1 (kinectin 1)
- SP100 (SP100 nuclear body protein)
- CHD1 (chromodomain helicase DNA binding protein 1)
- CRIM1 (cysteine rich transmembrane BMP regulator 1)
- EIF4G3 (eukaryotic translation initiation factor 4 gamma 3)
- PPFIA1 (PPFI scaffold protein A1)
- HIPK2 (homeodomain interacting protein kinase 2)
- SCFD1 (sec1 family domain containing 1)
- MYOF (myoferlin)
- MYO9A (myosin IXA)
- PPP2R3A (protein phosphatase 2 regulatory subunit B''alpha)
- PPP1R12A (protein phosphatase 1 regulatory subunit 12A)
- RPL14 (ribosomal protein L14)
- ADAM32 (ADAM metallopeptidase domain 32)
- NCOA1 (nuclear receptor coactivator 1)
- MCTP1 (multiple C2 and transmembrane domain containing 1)
- TOP1 (DNA topoisomerase I)
- ASH1L (ASH1 like histone lysine methyltransferase)
- RSRC2 (arginine and serine rich coiled-coil 2)
- PTCHD4 (patched domain containing 4)
- HERC4 (HECT and RLD domain containing E3 ubiquitin protein ligase 4)
- CD163L1 (CD163 molecule like 1)
- MED13 (mediator complex subunit 13)
- NEK7 (NIMA related kinase 7)
- LUC7L3 (LUC7 like 3 pre-mRNA splicing factor)
- WNT2B (Wnt family member 2B)
- NRDC (nardilysin convertase)
- ERC1 (ELKS/RAB6-interacting/CAST family member 1)
- PRRC2A (proline rich coiled-coil 2A)
- ETV6 (ETS variant transcription factor 6)
- RAPGEF6 (Rap guanine nucleotide exchange factor 6)
- ZNF638 (zinc finger protein 638)
- EIF4H (eukaryotic translation initiation factor 4H)
- TRIP12 (thyroid hormone receptor interactor 12)
- PSME4 (proteasome activator subunit 4)
- PIBF1 (progesterone immunomodulatory binding factor 1)
- STAT3 (signal transducer and activator of transcription 3)
- ADAM19 (ADAM metallopeptidase domain 19)
- PPP1R15A (protein phosphatase 1 regulatory subunit 15A)
- SLC2A13 (solute carrier family 2 member 13)
- BNIP3 (BCL2 interacting protein 3)
- WAPL (WAPL cohesin release factor)
- BRD2 (bromodomain containing 2)
- TRPC4AP (transient receptor potential cation channel subfamily C member 4 associated protein)
- TTC27 (tetratricopeptide repeat domain 27)
- PALM2AKAP2 (PALM2 and AKAP2 fusion)
- NCOR1 (nuclear receptor corepressor 1)
- PPFIBP1 (PPFIB scaffold protein 1)
- WIPF2 (WAS/WASL interacting protein family member 2)
- SENP5 (SUMO specific peptidase 5)

Decreased expression (100):
GAPDH, VIM, TMSB10, LSAMP, SLC8A1, MMP12, PBX3, PLEKHA5, HMGA1, GPC6, CDH13, NDRG1, PKM, KIAA1549L, SRGAP1, PHACTR1, POTEF, LIMCH1, ITGA6, HSP90AA1, SAMD3, MYO10, ADAMTS6, ITGB1, MAPKAP1,
MSN, KCNMA1, SDCCAG8, PRKG1, PTMA, FN1, AHNAK, KIAA1217, ELL2, ANXA2, SIPA1L3, ARHGAP18, SERPINE1, EIF4G2, ASPH, ANK3, YWHAZ, TNNC1, PHLDA1, MCL1, TM4SF1, EPB41L2, MT2A, LIMS1, FNDC3B,
NALF1, TMPRSS15, PDIA3, CDK6, ADAM9, TPM4, CXCL8, C2CD2, NTM, PFN1, HSPA5, UGCG, FOSL1, TPT1, UBA6, CORO1C, KCNQ5, PGK1, SPATS2L, NUCKS1, LDHA, CDK17, EXT1, COL6A1, MAP3K20,
MDM2, ANTXR2, DPYD, HNRNPA2B1, BMAL2, RPS6, TENM2, RPS25, CD109, DOCK4, RPS13, APBB2, P4HB, RPL35A, RPS10, FGF5, GNAS, MAP3K7CL, RPL21, RPL23, MAP2K1, RPS21, KCMF1, ATP5F1B, HEG1
